Gene set: HTMT
Species: Homo sapiens
Database: Enrichr library LINCS L1000 Chem Pert Consensus Sigs
Set type: genes differentially expressed after treatment with a drug or compound
Resource: https://maayanlab.cloud/sigcom-lincs/#/Download

Up-regulated or higher (244):
ABCC10, ADGRA2, ADGRG2, ADORA2B, AKT3, ALDH1A2, ANKS1A, AP5M1, ASCL1, ATP8B1, ATP8B4, AUTS2, BEX1, BEX3, C3, CAMK2N1, CANT1, CAP1, CAST, CBR3, CCL5, CCR7, CCT2, CCT4, CD200,
CD53, CDC25A, CDH1, CDKN2C, CEACAM5, CEACAM7, CFD, CHAC1, CHGB, CHMP4A, CKB, CLU, COL14A1, COL6A3, CPB1, CPE, CRISP3, CROT, CRYBG1, CSTA, CXCL10, CXCL12, DAAM1, DCLK1, DCT,
DIPK1A, DKK1, DLD, DLK1, DNAJA1, DNAJA3, DOCK10, DOP1A, DSN1, DSP, DST, DTL, EGR2, EXPH5, EXT1, EZR, FAM13B, FAM3C, FANCL, FAR2, FBXW12, FCGBP, FEZ1, FNBP1, FSD1,
FSTL1, FXYD5, GCH1, GINS2, GMPR, GNAS, GNE, GPM6A, GPR18, GSE1, GYG2, HAUS2, HBB, HLA-B, HLA-C, HLA-F, HLA-G, HMGN2, HMGN3, HOPX, HSPA8, IFI27, IGF1, ING3, INSM1,
IRF8, ISYNA1, ITFG1, JADE3, JCHAIN, KMO, KPNA2, KRT13, KRT18, KRT19, L1CAM, LAMA2, LAMP5, LAPTM4B, LIMA1, LMNB1, LMO2, LONP2, LRRC17, LTB, LY6E, LY86, LYZ, MARCKS, MATN2,
MCM2, MCM4, MCM6, MEIS2, MLPH, MS4A1, MSH2, MTHFD1, MUC5AC, MYBL1, NELL2, NMNAT2, NMU, NOTCH2NLA, NR2F1, NR2F6, NUSAP1, OGN, OPN3, ORC6, P3H2, PBX3, PCNX4, PDGFD, PENK,
PHACTR2, PHLDA1, PIK3CA, PIP4K2C, PJA1, PKP2, PLAC8, PLAGL1, PLEK, PLEK2, PLEKHA5, PNMA1, PODXL, POLG2, POLR1B, POLR2I, PPL, PPM1B, PRC1, PRF1, PRR11, PSMB9, PSMC1, PTGDS, PTGER4,
PTK2, PTN, PTPRC, PTTG1, PUM3, PWP1, QRSL1, RASSF2, RCL1, REEP1, RET, RFTN1, RGS1, RGS4, RHOBTB3, RNF125, RNGTT, RPF1, RPS6KA5, RRM2, S100A10, S100A7, S100A8, S100A9, SAMHD1,
SCG2, SCGB1D2, SCGB2A1, SEMA4C, SERPINE2, SET, SLC35F2, SLC35G2, SMC1A, SNCAIP, SPARCL1, SPINK5, SPN, SQOR, SRGN, STAP1, STK10, STK39, SYT1, TAGLN3, TAP1, TARP, TDP1, TENT5A, TEX10,
TFRC, THAP10, TLE1, TMSB15A, TRIB2, TRMT5, TUBB2A, WWOX, XPO7, XYLT1, YARS2, YJU2, ZBTB20, ZNF160, ZNF611, ZNF652, ZNF665, ZNF93, ZW10

Down-regulated or lower (247):
MRPS16, SLC7A11, RGCC, MID1IP1, PRSS21, LSM5, ATP5MC1, PCK2, ADA2, NKX2-1, SORBS2, AKR1C2, EPB41L3, SLC7A7, FKBP5, ANXA3, TPM2, TNFRSF1A, SLC11A1, ITGAV, CRYAB, EIF1AY, SFTPA2, PROM1, CADM1,
MT1HL1, ENAH, VEGFA, CLEC5A, COL11A1, KLK6, TNNC1, AKR1C1, CXCL8, SNRNP70, C5AR1, PGGHG, CLIC4, RAB31, CSGALNACT1, CDKN1A, TMEM126B, MSRB2, NEU1, HSPG2, WIF1, NRP1, MMP3, SLC3A2, LILRA2,
STK32B, E2F2, CALML4, FSTL3, GLRX, SSBP2, BCR, CCN2, SPOCK1, CHP1, SPINT2, CLIC5, IGFBP2, HP, GRB10, IL32, GSTP1, ASNS, HOXC10, CDK2AP2, IL1R1, LEPROT, SPON1, EFNB2, NNMT,
NDRG1, SFTPB, AMDHD2, VCAN, PLTP, TAGLN, CCL18, CCS, ANXA1, ALOX5, EFNA1, CLC, SLC7A8, COMP, PRAME, CLEC2B, PROCR, EIF5B, EAPP, GALNT2, CXCL5, VTCN1, DEFA4, MMP11, WSB1,
ARPP19, MT1E, PLEKHA1, SREBF1, PTP4A3, WIPI1, FOLR1, HMOX1, SCD, NDUFV2, SPSB1, CBLC, MRPL57, RAB13, FLNB, BCAM, IMPA2, KRAS, MFAP2, AQP4, MGAM, PGC, RCBTB2, MAOA, P4HA1,
PHYH, KLF5, LILRB2, NAV2, AK4, COPS7A, RPS4Y1, DOK5, KDM5D, DEPP1, SFTPD, YBX3, MT1G, NUPR1, OSBPL1A, NDUFB1, PRG2, CXCL1, TREM1, REG1A, MGST3, ATF4, ADAM9, MALL, MICU1,
QDPR, PLA2G2A, CIAO3, GAS7, TRPM4, CHI3L2, GRB2, SLC39A4, GLUD1, FLRT3, WWTR1, SLC4A4, TSC22D3, STOM, PAK1, TXNDC9, MTUS1, PLN, F5, ALDOB, NOX4, PLEKHB1, KLK11, CBX6, SLC2A5,
TNNT1, SIK1, DOCK4, IARS2, TMBIM1, THEMIS2, CD151, MGP, OPLAH, DNAJB2, HOXC6, SLC1A1, ACSL1, ARID5B, COL5A2, EPHX1, TMEM135, LDLR, TMOD3, CRLF1, MAFB, EGFL7, DHCR7, AQP1, GGT1,
CTSZ, FOLR3, DDX3Y, PMEPA1, MT1X, SLC44A4, LTBP3, RNF128, TBL1X, NFIB, SERPING1, FHIT, INHBA, TM4SF20, SH3TC1, ZBTB16, MME, ALDH1A1, CHI3L1, APLP2, RNASE1, STK26, HNMT, NPC2, GSTT1,
TGFBI, ACSF2, RCAN1, IFRD2, KCNJ16, MFAP5, MT1M, GLUD2, ARHGAP29, GLUL, ADAM10, AKR1C3, C1QTNF3, PBXIP1, PDLIM4, CYP1B1, LGMN, SERPINE1, PLAAT3, UCP2, TPD52L1, CLNS1A
